Gene set: Rutin (trihydrate)_BT-474
Species: Homo sapiens
Database: Harmonizome dataset Tahoe Therapeutics Tahoe 100M Perturbation Atlas
Description: Rutin (trihydrate) perturbation in BT-474 cell line (Tahoe Therapeutics)
Set type: drug perturbation
Association: gene-drug perturbation associations by differential expression of gene following drug perturbation
Measurement: gene expression by RNA-seq

Increased expression (100):
- LASP1 (LIM and SH3 protein 1)
- CEP250 (centrosomal protein 250)
- GRB10 (growth factor receptor bound protein 10)
- MYH9 (myosin heavy chain 9)
- ACSS2 (acyl-CoA synthetase short chain family member 2)
- ERBB2 (erb-b2 receptor tyrosine kinase 2)
- IGFBP5 (insulin like growth factor binding protein 5)
- ELOVL5 (ELOVL fatty acid elongase 5)
- PPP1R15A (protein phosphatase 1 regulatory subunit 15A)
- LRRC59 (leucine rich repeat containing 59)
- MACF1 (microtubule actin crosslinking factor 1)
- PLEC (plectin)
- SPTAN1 (spectrin alpha, non-erythrocytic 1)
- ACTN4 (actinin alpha 4)
- NCOA3 (nuclear receptor coactivator 3)
- EHMT1 (euchromatic histone lysine methyltransferase 1)
- PBX1 (PBX homeobox 1)
- MCL1 (MCL1 apoptosis regulator, BCL2 family member)
- HNRNPA2B1 (heterogeneous nuclear ribonucleoprotein A2/B1)
- PTPRN2 (protein tyrosine phosphatase receptor type N2)
- GSE1 (Gse1 coiled-coil protein)
- MSI2 (musashi RNA binding protein 2)
- SHANK2 (SH3 and multiple ankyrin repeat domains 2)
- DTNA (dystrobrevin alpha)
- HSPA8 (heat shock protein family A (Hsp70) member 8)
- MYO5B (myosin VB)
- TRIO (trio Rho guanine nucleotide exchange factor)
- TRPC4AP (transient receptor potential cation channel subfamily C member 4 associated protein)
- NEDD4L (NEDD4 like E3 ubiquitin protein ligase)
- PRRC2B (proline rich coiled-coil 2B)
- LPP (LIM domain containing preferred translocation partner in lipoma)
- HSPA5 (heat shock protein family A (Hsp70) member 5)
- INPP4B (inositol polyphosphate-4-phosphatase type II B)
- HNRNPA1 (heterogeneous nuclear ribonucleoprotein A1)
- FOXO3 (forkhead box O3)
- SHB (SH2 domain containing adaptor protein B)
- PDLIM5 (PDZ and LIM domain 5)
- DIP2C (DIP2 acetate--CoA ligase C (putative))
- GSDMB (gasdermin B)
- FLNA (filamin A)
- PACSIN2 (protein kinase C and casein kinase substrate in neurons 2)
- SLC22A23 (solute carrier family 22 member 23)
- ANKRD11 (ankyrin repeat domain 11)
- LARGE1 (LARGE xylosyl- and glucuronyltransferase 1)
- KIF1A (kinesin family member 1A)
- FGF13 (fibroblast growth factor 13)
- PMEPA1 (prostate transmembrane protein, androgen induced 1)
- DNAJB6 (DnaJ heat shock protein family (Hsp40) member B6)
- FAM219A (family with sequence similarity 219 member A)
- FASN (fatty acid synthase)
- KMT2C (lysine methyltransferase 2C)
- RELT (RELT TNF receptor)
- DENND1A (DENN domain containing 1A)
- ABTB2 (ankyrin repeat and BTB domain containing 2)
- KIF16B (kinesin family member 16B)
- INTS6 (integrator complex subunit 6)
- UBR5 (ubiquitin protein ligase E3 component n-recognin 5)
- DSCAM (DS cell adhesion molecule)
- IGF1R (insulin like growth factor 1 receptor)
- SAMD4A (sterile alpha motif domain containing 4A)
- DENND5A (DENN domain containing 5A)
- CTNND1 (catenin delta 1)
- RCOR1 (REST corepressor 1)
- SLC24A3 (solute carrier family 24 member 3)
- TBL1X (transducin beta like 1 X-linked)
- EIF3B (eukaryotic translation initiation factor 3 subunit B)
- NAALADL2 (N-acetylated alpha-linked acidic dipeptidase like 2)
- ZHX2 (zinc fingers and homeoboxes 2)
- DGKD (diacylglycerol kinase delta)
- PPP1R9B (protein phosphatase 1 regulatory subunit 9B)
- TENM2 (teneurin transmembrane protein 2)
- VPS37B (VPS37B subunit of ESCRT-I)
- HUWE1 (HECT, UBA and WWE domain containing E3 ubiquitin protein ligase 1)
- CNOT12 (CCR4-NOT transcription complex subunit 12)
- GBE1 (1,4-alpha-glucan branching enzyme 1)
- IMMP2L (inner mitochondrial membrane peptidase subunit 2)
- HELZ (helicase with zinc finger)
- PRELID2 (PRELI domain containing 2)
- SQSTM1 (sequestosome 1)
- KRT86 (keratin 86)
- UBAP2L (ubiquitin associated protein 2 like)
- AGAP1 (ArfGAP with GTPase domain, ankyrin repeat and PH domain 1)
- SMAD3 (SMAD family member 3)
- PPP6R3 (protein phosphatase 6 regulatory subunit 3)
- HSP90AB1 (heat shock protein 90 alpha family class B member 1)
- BCAS1 (brain enriched myelin associated protein 1)
- FLNB (filamin B)
- GNPDA1 (glucosamine-6-phosphate deaminase 1)
- MLPH (melanophilin)
- NUMA1 (nuclear mitotic apparatus protein 1)
- KRT18 (keratin 18)
- UNC13B (unc-13 homolog B)
- PTPRJ (protein tyrosine phosphatase receptor type J)
- DIDO1 (death inducer-obliterator 1)
- SMG1 (SMG1 nonsense mediated mRNA decay associated PI3K related kinase)
- HNRNPU (heterogeneous nuclear ribonucleoprotein U)
- PCCA (propionyl-CoA carboxylase subunit alpha)
- EZH2 (enhancer of zeste 2 polycomb repressive complex 2 subunit)
- SEMA4A (semaphorin 4A)
- KDM3A (lysine demethylase 3A)

Decreased expression (100):
- RPL23 (ribosomal protein L23)
- GAPDH (glyceraldehyde-3-phosphate dehydrogenase)
- FTH1 (ferritin heavy chain 1)
- MT2A (metallothionein 2A)
- YWHAB (tyrosine 3-monooxygenase/tryptophan 5-monooxygenase activation protein beta)
- SERPINA3 (serpin family A member 3)
- HSP90AA1 (heat shock protein 90 alpha family class A member 1)
- CALM1 (calmodulin 1)
- PABPC1 (poly(A) binding protein cytoplasmic 1)
- ASPH (aspartate beta-hydroxylase)
- ACTG1 (actin gamma 1)
- SLC38A1 (solute carrier family 38 member 1)
- CCNI (cyclin I)
- S100A9 (S100 calcium binding protein A9)
- RPS6 (ribosomal protein S6)
- PTMA (prothymosin alpha)
- FBXL20 (F-box and leucine rich repeat protein 20)
- RARRES1 (retinoic acid receptor responder 1)
- S100A8 (S100 calcium binding protein A8)
- ITGA2 (integrin subunit alpha 2)
- ANKRD12 (ankyrin repeat domain 12)
- HSP90B1 (heat shock protein 90 beta family member 1)
- B2M (beta-2-microglobulin)
- RPS3 (ribosomal protein S3)
- RPL35A (ribosomal protein L35a)
- UGCG (UDP-glucose ceramide glucosyltransferase)
- CLTC (clathrin heavy chain)
- KTN1 (kinectin 1)
- NUCKS1 (nuclear casein kinase and cyclin dependent kinase substrate 1)
- WSB1 (WD repeat and SOCS box containing 1)
- RNF19A (ring finger protein 19A, RBR E3 ubiquitin protein ligase)
- CDH15 (cadherin 15)
- NAMPT (nicotinamide phosphoribosyltransferase)
- RPL19 (ribosomal protein L19)
- TPT1 (tumor protein, translationally-controlled 1)
- PPDPF (pancreatic progenitor cell differentiation and proliferation factor)
- TAX1BP1 (Tax1 binding protein 1)
- PRRC2C (proline rich coiled-coil 2C)
- RAB22A (RAB22A, member RAS oncogene family)
- VMP1 (vacuole membrane protein 1)
- POTEF (POTE ankyrin domain family member F)
- OSMR (oncostatin M receptor)
- TMC5 (transmembrane channel like 5)
- FTL (ferritin light chain)
- DYNLRB1 (dynein light chain roadblock-type 1)
- VAV3 (vav guanine nucleotide exchange factor 3)
- TMSB10 (thymosin beta 10)
- NTN4 (netrin 4)
- MARCKS (myristoylated alanine rich protein kinase C substrate)
- MYL12B (myosin light chain 12B)
- PIK3R3 (phosphoinositide-3-kinase regulatory subunit 3)
- ZFP36L1 (ZFP36 like 1 zinc finger CCCH-type)
- TSC22D2 (TSC22 domain family member 2)
- ITCH (itchy E3 ubiquitin protein ligase)
- RPS8 (ribosomal protein S8)
- ARID5B (AT-rich interaction domain 5B)
- SMIM14 (small integral membrane protein 14)
- RPL12 (ribosomal protein L12)
- PTPN12 (protein tyrosine phosphatase non-receptor type 12)
- PERP (p53 apoptosis effector related to PMP22)
- LDHA (lactate dehydrogenase A)
- RPL8 (ribosomal protein L8)
- GPRC5A (G protein-coupled receptor class C group 5 member A)
- IFI6 (interferon alpha inducible protein 6)
- SERINC3 (serine incorporator 3)
- NCOA6 (nuclear receptor coactivator 6)
- TMEM165 (transmembrane protein 165)
- P4HA1 (prolyl 4-hydroxylase subunit alpha 1)
- FNDC3A (fibronectin type III domain containing 3A)
- CD55 (CD55 molecule (Cromer blood group))
- ERO1A (endoplasmic reticulum oxidoreductase 1 alpha)
- RPS6KA3 (ribosomal protein S6 kinase A3)
- PKM (pyruvate kinase M1/2)
- PFN1 (profilin 1)
- AREG (amphiregulin)
- S100A14 (S100 calcium binding protein A14)
- RPLP0 (ribosomal protein lateral stalk subunit P0)
- NRIP1 (nuclear receptor interacting protein 1)
- RPS19 (ribosomal protein S19)
- SERF2 (small EDRK-rich factor 2)
- ACTR2 (actin related protein 2)
- ELL2 (elongation factor for RNA polymerase II 2)
- LOC102724023 (glutamine amidotransferase class 1 domain containing 3B)
- TXNRD1 (thioredoxin reductase 1)
- CHCHD2 (coiled-coil-helix-coiled-coil-helix domain containing 2)
- TUBA1B (tubulin alpha 1b)
- SPTSSA (serine palmitoyltransferase small subunit A)
- ATP2B1 (ATPase plasma membrane Ca2+ transporting 1)
- FNBP1 (formin binding protein 1)
- PHLDB2 (pleckstrin homology like domain family B member 2)
- WDR45B (WD repeat domain 45B)
- RPLP1 (ribosomal protein lateral stalk subunit P1)
- P4HB (prolyl 4-hydroxylase subunit beta)
- MIEN1 (migration and invasion enhancer 1)
- GNAS (GNAS complex locus)
- PRR11 (proline rich 11)
- RPL7A (ribosomal protein L7a)
- ANXA2 (annexin A2)
- GGNBP2 (gametogenetin binding protein 2)
- CYP1B1 (cytochrome P450 family 1 subfamily B member 1)
